Organism: Homo sapiens
Source: Enrichr library LINCS L1000 Chem Pert Consensus Sigs
Set type: genes differentially expressed after treatment with a drug or compound
Resource: https://maayanlab.cloud/sigcom-lincs/#/Download

Up-regulated or higher (246):
A2M ABCA8 ACOX2 ADAMTS1 ADD3 ADH1B AFP AHSG AKIRIN1 AKR1B1 ALDOA AMDHD2 ANAPC1 APOA2 ARL6IP1 ARL6IP5 ARMCX2 ARPP19 ASCL1 ATP2B4 BAALC BASP1 BEX4 BST2 C1RL
C7 CALR CAMK2N1 CAPRIN1 CBFB CCL19 CCNB1 CCNF CCNG1 CD59 CDH2 CDH3 CDV3 CEACAM1 CELSR2 CGA CLDN4 CLIC3 COCH COG7 COL4A3 COLEC11 CP CPS1 CRABP1
CRABP2 CXADR CXCL12 CXCL14 CXCL9 CYBA DCTD DENND5A DHRS2 DHTKD1 DMD DNAJA1 DNAJA3 DNM1L DSP EDNRA EHD3 EIF5A EPCAM ERMP1 FABP1 FABP7 FAM216A FASN FBLN5
FGG FHL1 FN1 FNBP1 FOLR1 FSD1 FXYD6 FZD7 GAL GALNT14 GAPDH GAS1 GATA3 GLT8D1 GNAS GNPTAB GOLGA8A GOLGA8H GPI GPM6B GPX3 GREB1 HACD1 HAS2 HOPX
HPD HSD17B11 IARS2 ID4 IGFBP1 IKZF1 IL2RG INSM1 IPO7 ITGB1BP1 JMJD6 KAZN KCNN4 KLF2 KLRK1 KPNA2 KRAS KRT14 KRT17 KRT19 KRT7 L1CAM LEPR LGALS3BP LIMCH1
LMO2 LMO3 LOX LRBA LSP1 LUM LY6E MAGEA12 MAGEA3 MAGEA6 MAP7 MAPT MLLT11 MLLT3 MREG MRPS16 MSL1 MTDH MYH10 NAP1L4 NAT10 NCALD NFASC NFIB NPDC1
NPIPB3 NPY1R NR2F1 NR3C1 NRIP1 NUP210 OAZ1 OBSL1 OLFM1 OXTR P2RX5 PAH PBX3 PCNA PCSK1N PCYOX1 PDE8B PDGFRA PEBP1 PEG3 PGAM1 PIEZO1 PIK3R1 PIP PITX1
PLA2G2A PLAT PLEKHJ1 PLK1 PLPP3 PNMA2 PRKAR2B PRMT2 PRSS21 PSIP1 PTDSS1 PTGER2 QPRT RAB25 RAP2A RBM34 RECK RFTN1 RHOBTB3 RPS6KA3 RSL1D1 SCG2 SCGB1D2 SCGB2A2 SCNN1B
SET SFRP1 SLC1A1 SLC25A32 SLITRK5 SLPI SNAI2 SOBP SORBS3 SORL1 SOSTDC1 SOX11 SPARC SPINK2 SPTSSA SRPX ST3GAL1 SV2A SYNM TARBP1 TARP TBC1D4 TBX2 TCF21 TFPI
TFRC TGFB1 TGFBR3 THBS2 TIMP3 TM4SF1 TMC6 TOMM20 TRIM14 TRPC1 TRPS1 TSPAN13 TSPAN4 VLDLR WEE1 WFDC1 WNT5A YME1L1 ZMYM3 ZNF274 ZNF91

Down-regulated or lower (245):
AADAC ABHD4 ABHD5 ACSL5 ADIRF ADRB2 AKR1B10 AKR1C1 AKR1C2 AKR1C3 ALDH1A1 ALDH2 ALDH3A1 ALKBH1 ALOX5 ANPEP ANXA1 ANXA4 AP1S1 AQP9 ARG2 ARL4A ASNS ATP6V1D BACH1
BBOF1 BCL2L1 BIK BIRC3 BLNK BLVRB BTG2 C2CD5 CARD10 CASP4 CBY1 CCL2 CCL20 CD1B CD1C CD1E CD55 CD99 CDC20 CDKN1A CFD CGRRF1 CHAC1 CHN1 CIAO3
CLCN4 CLEC4A CNDP2 CNN3 COL15A1 COPZ2 CPA3 CPD CRYBG3 CSF2RB CST3 CSTA CTSE CTSH CXCL5 CXCL8 CYP2C18 DAXX DEFA5 DEFA6 DEFB1 DHRS9 DIP2C DKK1 DMBT1
DNMBP DPM3 EHD4 EMP1 EMX2 ENTPD1 EPHB2 EPS8 F13A1 F2RL1 F3 FADS3 FCER1G FDXR FGFR2 FOXO1 FPR1 FRY FUCA1 G0S2 GADD45A GALC GATM GCLC GCNT3
GDF15 GMPR GOLM1 GPX2 GRB7 GSTA1 GSTA4 GSTZ1 GTPBP8 HBB HBD HIC2 HLA-DMB HLA-DOB HMOX1 HOXC6 HPCAL1 HPSE HSPA2 HSPA4L HSPBAP1 IFI27 IFI44 IFI6 IFT27
IFT57 IGFBP2 IL1R1 INHBB IRF9 ISG15 ITGA6 JARID2 KCNJ15 KCNJ2 LAMP3 LEFTY1 LGALS4 LSM5 LTB LTBP1 LYZ MAFB MAL MDK MDM2 MID1 MMD MME MORC4
MPP1 MRPL40 MT1M MTCL1 MTMR11 MX1 MYRF NCF2 NFE2L3 NMU NOD2 NOTCH3 NRIP3 NUPR1 OSR2 P2RY14 PCCA PCSK5 PDGFC PDP1 PELI1 PIR PLBD1 POLR2I PON2
PPP1R3C PRKAG2 PROCR PSAT1 PSEN1 RAMP1 REG1A REG1B REG3A RELB RGCC RGS2 RNASE1 RPL39L RPS6KA2 RTN1 RTP4 RUBCNL S100A10 S100A12 S100A8 S100A9 SELENBP1 SERPINA1 SLC12A2
SLC12A7 SLC16A1 SLC25A14 SLC27A3 SLC30A1 SLC3A1 SLC6A8 SLC7A11 SLC7A7 SNAP29 SP2 SP3 SPA17 SPINK1 SPRR2B STEAP1 STK38L STXBP6 TAX1BP3 TCN1 TFDP2 TFF3 TGFBI TGIF1 THBD
TM4SF4 TM6SF1 TP53I3 TPPP3 TPSAB1 TPSB2 TPST2 TRIB3 TST TUBB2A UFD1 UGT8 UPP1 VEGFA VWF XK ZBTB18 ZFP36L1 ZNF423 ZNF586

Set: Tolcapone
